GSE100217 1 V 3 ETHANOL MOUSE
Mus musculus, Enrichr library RummaGEO DrugPerturbations 2025

Study: GSE100217
Set type: genes differentially expressed after treatment with a drug or compound
Resource: https://rummageo.com/

Up-regulated or higher (46):
Tmprss7, Ovol2, Kcnj9, Ano4, Dmrt2, Mef2c, Rxfp2, Fezf2, Nts, Crym, Grp, Kcng1, Colq, Tiam2, Slc17a8, Neurod6, Thap2, Actc1, Cdh9, Satb2, Cpne1, Ipcef1, Nr4a3, Satb1, Cplx3,
Hr, Cd24a, Mkx, Ostn, Dkk3, Has3, Spp1, Pou3f1, Sema7a, Vgll3, Rxfp1, Kcnv1, Crhr1, Tmtc4, Trpv6, Sltm, Mlip, Kcns3, Zdhhc23, Itprid1, Chac1

Down-regulated or lower (139):
- Necab2 (N-terminal EF-hand calcium binding protein 2)
- Lum (lumican)
- Pdk4 (pyruvate dehydrogenase kinase, isoenzyme 4)
- Rasgrf1 (RAS protein-specific guanine nucleotide-releasing factor 1)
- Actg2 (actin, gamma 2, smooth muscle, enteric)
- Mgst1 (microsomal glutathione S-transferase 1)
- Cd74 (CD74 antigen (invariant polypeptide of major histocompatibility complex, class II antigen-associated))
- Gng8 (guanine nucleotide binding protein (G protein), gamma 8)
- Shisal2b (shisa like 2B)
- Nnat (neuronatin)
- Krt19 (keratin 19)
- Ccno (cyclin O)
- Baiap3 (BAI1-associated protein 3)
- Col3a1 (collagen, type III, alpha 1)
- Tpbgl (trophoblast glycoprotein-like)
- Calb2 (calbindin 2)
- Six3 (sine oculis-related homeobox 3)
- B3galt5 (UDP-Gal:betaGlcNAc beta 1,3-galactosyltransferase, polypeptide 5)
- Irx3 (Iroquois related homeobox 3)
- Penk (preproenkephalin)
- Dcn (decorin)
- Irx2 (Iroquois homeobox 2)
- Cartpt (CART prepropeptide)
- Glb1l3 (galactosidase, beta 1 like 3)
- Lhx8 (LIM homeobox protein 8)
- Myoc (myocilin)
- Got1l1 (glutamic-oxaloacetic transaminase 1-like 1)
- Tmem275 (transmembrane protein 275)
- Ntrk1 (neurotrophic tyrosine kinase, receptor, type 1)
- Gtf2a1l (general transcription factor IIA, 1-like)
- Etnppl (ethanolamine phosphate phospholyase)
- Zar1 (zygote arrest 1)
- Spink2 (serine peptidase inhibitor, Kazal type 2)
- Foxb1 (forkhead box B1)
- Calb1 (calbindin 1)
- Spint1 (serine protease inhibitor, Kunitz type 1)
- Sstr5 (somatostatin receptor 5)
- F13a1 (coagulation factor XIII, A1 subunit)
- Irx1 (Iroquois homeobox 1)
- Dach1 (dachshund family transcription factor 1)
- Zic4 (zinc finger protein of the cerebellum 4)
- Pbx3 (pre B cell leukemia homeobox 3)
- Brs3 (bombesin-like receptor 3)
- Dthd1 (death domain containing 1)
- Nkx2-1 (NK2 homeobox 1)
- Alox8 (arachidonate 8-lipoxygenase)
- Otx2 (orthodenticle homeobox 2)
- Zic5 (zinc finger protein of the cerebellum 5)
- Rasd2 (RASD family, member 2)
- Wnt9b (WNT family member 9B)
- Zfhx3 (zinc finger homeobox 3)
- Pou4f1 (POU domain, class 4, transcription factor 1)
- Dmkn (dermokine)
- Adra2b (adrenergic receptor, alpha 2b)
- Ebf4 (early B cell factor 4)
- Tcf7l2 (transcription factor 7 like 2, T cell specific, HMG box)
- Col6a1 (collagen, type VI, alpha 1)
- Pcp4 (Purkinje cell protein 4)
- Clxn (calaxin)
- Pcp4l1 (Purkinje cell protein 4-like 1)
- Tmie (transmembrane inner ear)
- Col1a2 (collagen, type I, alpha 2)
- Sh2d3c (SH2 domain containing 3C)
- Ccdc60 (coiled-coil domain containing 60)
- Rgs8 (regulator of G-protein signaling 8)
- Isl1 (ISL1 transcription factor, LIM/homeodomain)
- Slc10a4 (solute carrier family 10 (sodium/bile acid cotransporter family), member 4)
- Btg3 (BTG anti-proliferation factor 3)
- Htr2c (5-hydroxytryptamine (serotonin) receptor 2C)
- Prss50 (serine protease 50)
- Adora2a (adenosine A2a receptor)
- Hap1 (huntingtin-associated protein 1)
- Slc18a3 (solute carrier family 18 (vesicular monoamine), member 3)
- Fign (fidgetin)
- Kcng4 (potassium voltage-gated channel, subfamily G, member 4)
- Tac1 (tachykinin 1)
- Smim32 (small integral membrane protein 32)
- Zfp503 (zinc finger protein 503)
- Ppp1r1b (protein phosphatase 1, regulatory inhibitor subunit 1B)
- Cda (cytidine deaminase)
- Drd2 (dopamine receptor D2)
- Zcchc12 (zinc finger, CCHC domain containing 12)
- Fgf3 (fibroblast growth factor 3)
- Txnip (thioredoxin interacting protein)
- Nrsn2 (neurensin 2)
- Spock3 (sparc/osteonectin, cwcv and kazal-like domains proteoglycan 3)
- Crabp1 (cellular retinoic acid binding protein I)
- Cdh4 (cadherin 4)
- Glp1r (glucagon-like peptide 1 receptor)
- Ghsr (growth hormone secretagogue receptor)
- Lrrc10b (leucine rich repeat containing 10B)
- Alx1 (ALX homeobox 1)
- Cldn6 (claudin 6)
- Cd36 (CD36 molecule)
- Gpa33 (glycoprotein A33 transmembrane)
- Ankdd1a (ankyrin repeat and death domain containing 1A)
- Plxdc1 (plexin domain containing 1)
- Gpr20 (G protein-coupled receptor 20)
- Gpr52 (G protein-coupled receptor 52)
- Rxrg (retinoid X receptor gamma)
- Nccrp1 (non-specific cytotoxic cell receptor protein 1 homolog (zebrafish))
- Slitrk6 (SLIT and NTRK-like family, member 6)
- Gckr (glucokinase regulatory protein)
- Galr1 (galanin receptor 1)
- Tmem26 (transmembrane protein 26)
- Agt (angiotensinogen)
- Art1 (ADP-ribosyltransferase 1)
- Gpr101 (G protein-coupled receptor 101)
- Mtnr1b (melatonin receptor 1B)
- Ano2 (anoctamin 2)
- Id4 (inhibitor of DNA binding 4)
- Strip2 (striatin interacting protein 2)
- Gpr151 (G protein-coupled receptor 151)
- Igfals (insulin-like growth factor binding protein, acid labile subunit)
- Gpx6 (glutathione peroxidase 6)
- Col25a1 (collagen, type XXV, alpha 1)
- Tesc (tescalcin)
- Foxp2 (forkhead box P2)
- Cd4 (CD4 antigen)
- Plekhg6 (pleckstrin homology and RhoGEF domain containing G6)
- Tfap2d (transcription factor AP-2, delta)
- Ebf1 (early B cell factor 1)
- Barhl2 (BarH like homeobox 2)
- Cpne9 (copine family member IX)
- Pde1b (phosphodiesterase 1B, Ca2+-calmodulin dependent)
- Gbx2 (gastrulation brain homeobox 2)
- Scn4b (sodium channel, type IV, beta)
- Rasd1 (RAS, dexamethasone-induced 1)
- Ecel1 (endothelin converting enzyme-like 1)
- Zic1 (zinc finger protein of the cerebellum 1)
- Mc3r (melanocortin 3 receptor)
- Lin28b (lin-28 homolog B)
- Oprk1 (opioid receptor, kappa 1)
- Shox2 (SHOX homeobox 2)
- Lhx9 (LIM homeobox protein 9)
- Tmem52 (transmembrane protein 52)
- Clic6 (chloride intracellular channel 6)
- Rgs9 (regulator of G-protein signaling 9)
- Fgf15 (fibroblast growth factor 15)
